BRD-K00191683
Homo sapiens, Harmonizome dataset LINCS L1000 CMAP Chemical Perturbation Consensus Signatures

Set type: small molecule perturbation
Association: gene-small molecule associations by differential expression of gene following small molecule perturbation
Measurement: gene expression by L1000 assay

Increased expression (269):
ZBTB24, RUNX1T1, SLC75A1, TBX3, CA1, CNTN5, ZBED2, ADAMTS3, TMEM50A, EXPH5, CXCL14, SLC34A2, ADAMTS5, PAXIP1, LRP2, MECP2, PDGFRL, CD209, GOLGA1, MMP2, CFD, CCZ1B, JRKL, ABCD2, PDZK1,
MEP1B, ZBTB10, MFAP5, CNDP2, EWSR1, HOXD1, DIO2, DCAF1, FMO1, ZC2HC1A, BAIAP2L2, SASH1, PLEKHA5, RAI2, COL15A1, BAZ2A, GABRE, PITPNA, GRM6, MAB21L1, REV1, TXNL4B, DCLK2, FBLN5, BCAP31,
NBEA, MAGEA11, PCLO, PPBPP2, WRNIP1, GAREM1, FBLN1, FBLN2, POGLUT2, FCGR1A, LAMA5, ITIH5, SLC10A2, CNTN6, MTUS1, RAVER2, ENOX1, TRIB3, SLC7A9, ZNF696, MXRA5, PCSK5, FGFBP1, CANT1, SNRK,
GPR161, CEP72, NAT9, PKP3, AHNAK2, SETD5, FAM193A, CBLN1, EDN3, CCL8, RAB11FIP3, PTPRD, KIF16B, VIP, HRH3, ISLR, C1S, TLL1, TMF1, ENDOU, SLC22A5, HMG20B, ARAP2, ZNF623, ZNF571,
ZNF157, ANGPTL2, TRIM66, OR2W1, KIF5C, WWC1, MFAP4, MAGEA12, FMR1, CYLC1, THSD4, CPLANE1, SCRN3, SETD4, SLC2A11, TRIM9, TEX264, IDI2-AS1, SIRT7, BPESC1, BRWD1, CCL13, TPH1, SEMA6A, KRT84,
LINC01587, SEC63, GSDMD, STAMBPL1, JPT1, SFMBT1, ECH1, CLOCK, FAAH, HSD3B1, MED17, PI4K2A, CACNA1D, LONP2, C1R, ADAM12, SMPDL3A, PGS1, TTC17, GABRA6, NIPSNAP3B, TRANK1, SGSH, CAVIN3, NPY2R,
NIPBL, IGF1, FBXL7, TXNRD2, DEFA5, MFSD12, TRPC6, LRCH1, NR1H4, CFAP44, SCAND1, NBL1, SNX24, SCUBE2, FZD4, DSG2, DIS3, NAALADL1, SRPX2, FYCO1, TRIM32, NDUFB2-AS1, PCDHA2, SEC24C, F2RL3,
ARMC9, GUCY2C, RALGAPB, ZKSCAN7, NR2F6, WDR45B, PNMA2, DIXDC1, LGALS13, FAM13B, SAMD4A, SYCE1L, RGS7, VEGFD, PART1, NPAS2, ZNF702P, VHL, ALOX12, TNFRSF25, GABRA2, RPGRIP1L, NKAPD1, SMPD2, RPL10,
DGAT1, REV3L, IKBKG, BRCA2, PSMB10, MAGEA1, HAVCR1, IFNA16, SPON1, ATXN7, ACE2, PLXDC1, MTTP, FAM13C, ZNF426, KRT18, ZNF682, SFN, SLCO1A2, ZNF14, LEP, PDZRN4, SLC10A3, NUFIP1, KRT1,
PMM2, SBSPON, TAAR2, PDE3B, ZNF7, FZD1, JADE3, FAM174B, ERG, RUFY3, OSGIN2, PON2, TRPA1, FGFR1, FAM135A, MLANA, DEPDC1B, POLR2E, KXD1, GPR157, SHANK2, KCNAB1, ZNF205-AS1, NFIB, GOLGA2,
ZNF446, PELI2, OXLD1, CCR4, TRADD, KRT6A, RPL13P5, EPB41L3, ROR2, C1QTNF3, TRAF6, TNFRSF21, HIC2, MORC1, KLF8, ZNF180, QPRT, FILIP1L, SLC35E2B

Decreased expression (318):
SYPL1 HTATSF1 ALPL MYCN HOXC8 DSCAM ATP2C1 ATP1B1 GCGR CMPK1 PROP1 HOXD10 MEA1 ITGB6 CCNB1IP1 CSDE1 MED20 DLX4 DDX25 SLC66A1 MRPS10 PLCG2 C11orf16 SSBP3 CMKLR1
CNGB3 PRKACA NOX5 CUL9 GHRHR CNPY3 SERTAD2 FSHB SLC18A3 PDE7B PPP3CB ART1 PRAMEF10 CDKAL1 YES1 CPAP TIMM22 ARHGAP22 GSR LMTK2 ALDH3A2 KRTAP1-1 TP53TG5 RCVRN DHFR
LAT2 MAFK GH2 ILRUN KIF17 RAB27B CLCN1 STON1 HAS2 CCK KCNG1 FGL1 CPNE3 CYP4F12 CCNK PIGK GJD2 SIGLEC15 PTCH2 FKBPL LTBP1 GLO1 UBA2 CD33 CLCNKB
AQP6 PAK3 GLRA2 TXNRD1 DLX6 MILR1 POP4 NUDT21 GJA8 GAST URI1 MAPRE1 NELFE PRSS8 MRPS18A NOCT SF3B4 SRPRB KCNMA1 NME8 HCN2 EPAS1 LMO1 CRYGD MYL12A
COX17 ARPC5 ST3GAL4 NUDT11 MGAT5 IL23A DCLRE1B CSH1 NRAS KHSRP TBC1D1 IRAG2 KLHL11 UBE2D3 MRPL2 DCBLD2 IGFBP1 RSPH6A IPO5 CLDN18 RAP1A CCDC70 MAP3K10 APH1B PADI4
RAD23A NPPA KCNQ4 FRS3 DARS2 VAV1 MUC5AC SLC13A4 TBC1D22B CCNI PPP1R2C KLF15 MYL7 PAPSS2 NTAN1 PTP4A1 CALB2 ADIPOR1 P3H2 B4GALT1 ACTR2 KCTD20 COLGALT2 ELL2 NVL
MAST1 RTF2 HOXA1 TSLIG3A ATP4B DTX2 SLC25A3 CXCL3 POGK CATSPERZ SSR3 GCDH GDF5 NDUFV2 MACROH2A2 TFDP3 RALBP1 LIN7A STARD8 GLRX2 KCNS1 IVNS1ABP ADRB1 SLC7A2 CHST4
CLIP2 BDKRB1 SPATS2 NRDC PRRX2 FOXA2 DNAH3 CA14 C5 SLC9A7 DARS1 KCNJ1 HYAL1 GTF2A1 NR0B2 POLR1C CHPF DHX32 KCNE2 MYBPC3 ZBTB7B SIX3 PACC1 ARHGEF6 QTMAN
BARX1 BEX1 FOXG1 PAFAH1B2 SOX21 CYP2E1 KCNQ1DN RPS6KB1 CD1D SSX3 FOXH1 RPS29 OARD1 MAP2K3 KEL HS3ST3A1 P2RX2 COQ3 GP2 HIF3A AGFG1 RAP2C SORT1 STYXL1 DIRAS3
TAC3 MT1M SHISAL1 GNG5 ACTN2 IGSF1 RASSF8 BCKDHA CCT4 PRLH SEMA6C DUSP22 FNDC8 VNN2 TSPAN8 ABCB11 PTPN11 SERPINA3 LSM12 PTTG3P CSF3 HBS1L ARSD FZD8 STX8
GABRR2 GRK6 HOXC10 SCAMP2 VRTN BEND5 BAALC TULP1 SEH1L EMC1 CHST8 ALDH9A1 MAP2K1 RAB40C BAAT CDC5L NFKBIL1 BMP8B CBLIF UNC13A TBCA TNFRSF13B PPA2 SLC28A3 RAB13
COTL1 ULBP1 DYNLT3 STEAP1B EI24 CD19 CA7 CCDC6 AK5 ROBO4 ACSL4 RNASEH2A SLC30A9 HAS1 SPTSSA PLPPR2 TRIM46 HDDC2 SLC14A1 FOXL1 RSPH14 SSTR3 SERPINA7 MEPE GPR135
FHL3 CCL20 GTF2I RPL5 ARG1 MSH3 NRGN UCHL3 ZIM2 ESM1 ACKR5 BMP10 CNGA1 S100A5 DDX50 KCNK2 PSME3 NECAB2
